Organism: Mus musculus
Source: Enrichr library RNAseq Automatic GEO Signatures Mouse
Set type: genes differentially expressed between conditions of a GEO RNA-seq study

Up-regulated or higher (250):
2810025M15Rik, 3425401B19Rik, 5031439G07Rik, Abca6, Ackr2, Adam19, Adcy9, Adgrl2, Adgrl4, Adm, Ahnak, Akap12, Amotl1, Ankrd33b, Anpep, Hap1, Arhgef12, Bnc1, B3gnt7, Bcl11a, Bend7, Bex4, Blnk, Bmpr1a, Bok,
Ca2, Cacna1i, Ccdc112, Cd19, Cd22, Cd37, Cd52, Cd74, Cd79a, Cd79b, Cd83, Cd93, Cdc42bpb, Cdhr2, Cdkn1c, Cdkn2a, Cdkn2b, Cds1, Cecr2, Cep112, Cgnl1, Chst3, Clgn, Clic6, Col5a3,
Col6a6, Cplx2, Crhbp, Csf1, Csf2rb, Cxcr5, Cyp27a1, Cyp4f18, Cyyr1, Dchs1, Dkk3, Dmrt2, Dse, Ebf1, Ebi3, Efhd1, Efnb2, Ehd2, Elfn1, Enpep, Entrep2, Ephb4, Eps8l2, Esx1, F5,
Fah, Fcamr, Fcmr, Fcrla, Fcrl1, Fgl2, Fmn2, Fxyd6, Fzd2, Garem1, Gas7, Gata2, Gfra2, Gh, Gm10309, Gm10359, Gm12671, Gm16042, Gpat3, Gpr12, Gstm5, Gvin3, H2-D1, H2-Eb1, H2-Q6, H2-Q7,
Hba-a1, Hck, Hnf1b, Hoxa10, Hoxa9, Hoxb6, Hspb8, Ifit3, Ighg2b, Ighg3, Ighm, Ighv1-81, Ighv11-2, Ighv2-5, Ighv5-12, Ighv5-2, Igkv1-117, Igkv1-88, Igkv14-126, Igkv2-109, Iglc1, Iglc2, Igll1, Iglv2, Iglv3,
Il33, Inpp5d, Irf5, Kcng1, Kcnk10, Kcnn2, Kif19a, Klf12, Klhl14, Krt18, Lgals9, Lpcat2, Lrch2, Lrrn4, Lrrk1, Ltk, Ly86, Lyl1, Lyn, Map4k5, Mef2c, Megf6, Meis1, Mfap2, Mmp14,
Mmrn1, Mreg, Mt2, Myo1d, Mzb1, Naip6, Napsa, Nav2, Nedd9, Niban2, Nid1, Nid2, Nxpe2, Olfml2b, Optn, P2rx3, Pacsin3, Pax5, Pax7, Pcdh9, Pcdhgb1, Pcp4, Pcp4l1, Pde2a, Pde9a,
Peg10, Phka1, Pik3r6, Pitx2, Pkig, Plekha8, Plekhg1, Plpp2, Pltp, Popdc1, Popdc3, Pou2af2, Pou2af3, Pou2f2, Ppfibp2, Ppp4r4, Psapl1, Ptprj, Ptprm, Pxdc1, Rab19, Raet1d, Raet1e, Rai14, Rap1gap,
Rasgef1b, Rd3l, Rflnb, Rnase12, Rubcnl, Sash1, Satb2, Sbf2, Scd1, Sdc3, Sdc4, Sema3g, Serinc3, Serpina3g, Serpinh1, Spp1, Sh3tc1, Siglecg, Sirpa, Slc29a4, Slit1, Snx2, Snx24, Spata18, Spsb4,
St8sia2, Stac2, Stambpl1, Stx1a, Syk, Tal1, Tbc1d9, Tead1, Tent5a, Tjp1, Tmem132e, Tmem26, Tmem98, Tmprss3, Trpc4, Tspan17, Ttll11, Ucp2, Vill, Vpreb3, Wdfy4, Zdbf2, Zfhx3, Zkscan16

Down-regulated or lower (250):
1500009L16Rik, Aak1, Abca2, Abhd8, Abtb2, Ccr9, Acot5, Actn1, Adamts17, Adgrd1, Agfg2, Ahcyl2, Ahr, Akr1c13, Angptl2, Anxa2, Aqp11, Arhgap9, Arpp21, Atp1a1, Atp8b4, AW011738, BC021614, Bcl11b, Bcl2,
Bcl2l14, Bivm, Camk2a, Camkv, Capn5, Cbl, Cd247, Cd27, Cd28, Cd3d, Cd3e, Cd3g, Cd59a, Cd96, Cdca7, Cdh1, Cdh23, Cdk6, Celsr1, Cers6, Chdh, Col15a1, Cpa3, Ctla4, Ctsd,
Dapk1, Desi1, Dgke, Dgkg, Dhcr7, Dnajc6, Dnmt3b, Drosha, Edem1, Ehd3, Eif4a1, Elfn2, Emb, Endou, Esm1, Fam163b, Fam169b, Fasn, Fkbp5, Frmd4a, Fyb1, Galnt6, Gata3, Gbp11, Gbp4,
Gbp6, Gbp8, Gls, Gm15501, Gpr65, Gprin3, Grap2, Grhl2, Gria3, Grm4, Gzma, H6pd, Hdac4, Hid1, Hif3a, Hmgcs2, Hpcal1, Hspa1b, Idi1, Ifngr1, Ikzf2, Ikzf4, Il12rb2, Il17rb, Il20ra,
Il2ra, Il34, Itgal, Itgb4, Itk, Itpr2, Kcna3, Khdc1a, Klf3, Kremen1, Lat, Lck, Lcp2, Ldhb, Ldlr, Leprotl1, Limk1, Lypd6b, Marcks, Mcub, Mllt3, Mpzl2, Ms4a6b, Mst1r, Mta3,
Mtf2, Naxd, Nck2, Ndrg1, Nebl, Nkg7, Notch1, Notch3, Npc1, Nr3c1, Nrip1, Nrp1, Nwd1, Ogdhl, Or4e5, Or6b13, P2ry10, Pag1, Pcnx1, Pdcd1, Pdgfrb, Pgk1-rs7, Pgpep1l, Pik3r5, Pitpnc1,
Plekha7, Plxdc2, Ppm1h, Ppt1, Prrt1, Prss57, Ptcra, Ptprc, Qsox2, Rab11fip4, Rab27a, Rab38, Rapgef3, Rasgrp1, Rgcc, Rinl, RP23-316L10.2, RP23-41B18.5, Rps3, Runx1, Saraf, Satb1, Scart1, Scart2, Scd2,
Sell, Sema4a, Setd7, Sh2d1a, Sh2d2a, Skap1, Sla2, Slc16a10, Slc16a5, Slc22a3, Slc39a6, Slc5a9, Slc9a9, Snai3, Soat1, Spint2, St8sia1, Stap1, Stat5a, Strip2, Sytl3, Tacc2, Tagap1, Tbc1d2b, Tcf7,
Tdrd5, Tedc1, Tenm1, Tex2, Tgfbr1, Themis, Thy1, Tmem131, Tmem151b, Tnfrsf8, Tox, Tox3, Trat1, Trav17, Trbc1, Trbc2, Trbv12-2, Trbv13-1, Trbv13-2, Trbv15, Trbv16, Trbv17, Trbv19, Trbv2, Trbv20,
Trbv26, Trbv3, Trbv31, Trbv4, Trbv5, Trdc, Trdv5, Trgc1, Trgc2, Trgc3, Trgc4, Trgv1, Trgv2, Trgv4, Trgv7, Tsc22d1, Tshz2, Tspan2, Tspan9, Uck2, Vps26b, Vwce, Wapl, Zdhhc8, Zfp704

Gene set: Ezh2-Deficient Pro-B Dn3 Lymphocyte GSE133993 2
Study: GSE133993
